Organism: Homo sapiens
Source: CM4AI KOLF21J CRISPRi Gene Perturbation Atlas, Harmonizome

Up-regulated genes (229):
TNFSF12, SLC22A13, ZNF703, ZDHHC12, FUT3, RGS8, WNT16, FCN3, TRIM50, EARS2, KRTAP9-3, OXTR, ADCY4, CISH, PALMD, FXYD2, ZNF555, TTC22, CDH23, FCMR, HBZ, MPP7, TCF24, GCC2, PNMA6F,
LHX5, ROPN1L, C11orf96, TAFA3, SPINK14, HUS1B, PROP1, OXER1, RAD52, CFLAR, DNASE1L3, CD3D, ACTL6A, BTBD2, SLFN5, SRD5A2, TBC1D14, TPPP, DMBT1, HES7, CAPN9, TPSB2, CAD, RUNX2, FKBP1C,
FOXJ1, NIPSNAP3B, PTGDR, PENK, MORN5, SCRT1, PI4K2B, TUBA3E, MROH5, EIF4E1B, LRRC72, USPL1, LRRC55, SLC5A9, PRR5, SMIM23, SPG21, IL33, PEX3, C5orf52, FAM219B, IL25, SOWAHB, KLF1, POU4F1,
TTC9B, NMUR2, HBA2, MAP3K19, PITX2, TYROBP, F8A1, ACRV1, CHRD, RASAL3, HRH1, KIF6, WFDC13, PDC, OPN5, CRYBB3, ZNF521, ARL13A, LYVE1, GJA3, WFDC8, IL12RB1, FANCM, C1GALT1C1L, CLEC14A,
SOCS1, ALDH3B2, OR5P3, AQP8, FAM209B, COLEC11, KRT17, SIRPG, CDC20B, PRAG1, BTNL2, OR11G2, EID1, TRPV5, DDN, SPEM2, OLFM4, NGB, ZFAND2B, FOXN4, ZNF740, WDR20, TSPAN1, SLC35A2, CRX,
ZNF410, GJB4, ULBP2, C10orf88, SPATA1, ZCCHC12, FAM246C, LHX3, DBH, GLT6D1, TSGA13, CATSPERH, ZNF235, FAM107A, KRTAP5-9, PADI6, PLAAT3, MYPN, CTDNEP1, TPPP3, CCDC42, NR5A1, FSHR, ANKRD33, BAAT,
B3GALT4, PTGS1, HS3ST6, RAB44, GFOD2, MAMDC2, ASPN, SERPINB11, IL11RA, MIP, ASB15, HMGCR, ADCY10, TRPM8, DEFA6, RBBP8NL, FMO1, QTRT2, BHLHA9, PRR18, CTSF, C6orf163, CHRND, LCNL1, FST,
NOD2, GOLGA1, MECP2, NPIPB8, SPAG9, C15orf62, TRIM35, GCSAM, TADA1, NR4A2, SCN10A, DRD2, CPNE6, ZNF831, SNAI2, NPPA, LVRN, FAM163A, FZD8, ACADL, CHP1, WEE2, SLK, PLEKHA7, ENPP4,
SPMIP9, NANOS3, ADAMTSL5, CATSPER3, ABCC12, LOC124903317, CD248, ARHGAP15, ENTPD8, SEPTIN12, NRN1, SVOP, OLAH, KCNE2, UBE2U, SYCP2, LSM4, WT1, SPATA32, IL6, CIB3, MGAM2, AMHR2, PDCD1LG2, DRC7,
SYNE3, MEIOC, S100A11, BRICD5

Silenced gene: HOXB3
